# BRD-K70264850

Organism: Homo sapiens
Source: Harmonizome dataset LINCS L1000 CMAP Chemical Perturbation Consensus Signatures
Set type: small molecule perturbation
Association: gene-small molecule associations by differential expression of gene following small molecule perturbation
Measurement: gene expression by L1000 assay

Increased expression (93):
GPR137, P4HA2, KIT, ALCAM, FNDC11, ERG28, NFKBIB, CCDC33, SLC5A2, MVK, HTR1B, PGK2, GSTM5, MAP7, EFR3A, SARDH, KIF26B, INSIG1, ECEL1, RNF123, SPEN, DRD2, XAB2, IPO13, PRODH,
DNAI1, FDPS, ATG9A, SWAP70, SLC38A7, DKKL1, SCD, SFTPC, SDCBP, ACTL7B, SCGB1A1, PCDHGA9, IRAG2, DNAH9, TMEM53, GGTLC1, OR10J1, DPEP3, SCTR, MATK, LSS, ACRV1, PDHA2, TEX28, DPF3,
GRK4, MUL1, SQLE, SFTPA2, IZUMO4, H2AP, INO80D, RCVRN, NR5A1, TSKS, OPRD1, LMAN1L, TSSK2, EPS15, TSPO2, CCL15, RABGAP1, AKAP3, CYP51A1, QDPR, LINC00574, KRT33A, MEGF6, HSD11B1, MVD,
RAPSN, DHCR24, WBP2, RIBC2, BMP8A, C22orf31, CD79A, CRYM, EPHB2, TEKT2, PLEKHM2, AQP2, SREBF2, CRYAA, KIF14, NSDHL, DOCK5, CASP2

Decreased expression (68):
- TARBP1 (tRNA guanosine 2 -O-methyltransferase TARBP1)
- MRPS16 (mitochondrial ribosomal protein S16)
- RPS14P3 (ribosomal protein S14 pseudogene 3)
- RPL7 (ribosomal protein L7)
- VDAC2 (voltage dependent anion channel 2)
- RBKS (ribokinase)
- ZNF667 (zinc finger protein 667)
- RPL35A (ribosomal protein L35a)
- BTBD8 (BTB domain containing 8)
- PTGER2 (prostaglandin E receptor 2)
- DMXL2 (Dmx like 2)
- SSX7 (SSX family member 7)
- STUB1 (STIP1 homology and U-box containing protein 1)
- EIF3H (eukaryotic translation initiation factor 3 subunit H)
- LUC7L (LUC7 like)
- TUFM (Tu translation elongation factor, mitochondrial)
- GAPDH (glyceraldehyde-3-phosphate dehydrogenase)
- RPL18 (ribosomal protein L18)
- EIF3F (eukaryotic translation initiation factor 3 subunit F)
- COPS6 (COP9 signalosome subunit 6)
- THAP11 (THAP domain containing 11)
- TYMS (thymidylate synthetase)
- DPY19L2P2 (DPY19L2 pseudogene 2)
- EIF2S2 (eukaryotic translation initiation factor 2 subunit beta)
- PGAM1 (phosphoglycerate mutase 1)
- L3MBTL1 (L3MBTL histone methyl-lysine binding protein 1)
- TMSB10 (thymosin beta 10)
- THNSL1 (threonine synthase like 1)
- GPR183 (G protein-coupled receptor 183)
- ADGRL3 (adhesion G protein-coupled receptor L3)
- NOP56 (NOP56 ribonucleoprotein)
- TNFRSF21 (TNF receptor superfamily member 21)
- ZNF529 (zinc finger protein 529)
- TEX15 (testis expressed 15, meiosis and synapsis associated)
- ZNF44 (zinc finger protein 44)
- DDX50 (DExD-box helicase 50)
- POLR3F (RNA polymerase III subunit F)
- NXF2 (nuclear RNA export factor 2)
- LSM14B (LSM family member 14B)
- SIRT3 (sirtuin 3)
- VPS50 (VPS50 subunit of EARP/GARPII complex)
- STAB1 (stabilin 1)
- ZNF492 (zinc finger protein 492)
- PSMB4 (proteasome 20S subunit beta 4)
- DLD (dihydrolipoamide dehydrogenase)
- FAM110B (family with sequence similarity 110 member B)
- RPL14 (ribosomal protein L14)
- PRELID3A (PRELI domain containing 3A)
- KIAA0408 (KIAA0408)
- USP3 (ubiquitin specific peptidase 3)
- RPS25 (ribosomal protein S25)
- RPS26 (ribosomal protein S26)
- ATAT1 (alpha tubulin acetyltransferase 1)
- MAN2B1 (mannosidase alpha class 2B member 1)
- FCGR2A (Fc gamma receptor IIa)
- PARP16 (poly(ADP-ribose) polymerase family member 16)
- ZNF682 (zinc finger protein 682)
- RPL26 (ribosomal protein L26)
- CHMP2A (charged multivesicular body protein 2A)
- POLR3K (RNA polymerase III subunit K)
- NDUFA10 (NADH:ubiquinone oxidoreductase subunit A10)
- NUDT13 (nudix hydrolase 13)
- MGAT4C (MGAT4 family member C)
- SLC25A5 (solute carrier family 25 member 5)
- KCNB1 (potassium voltage-gated channel subfamily B member 1)
- MCF2L2 (MCF.2 cell line derived transforming sequence-like 2)
- CCNI (cyclin I)
- CSAD (cysteine sulfinic acid decarboxylase)
